Gene set: LJP006 PC3 24H-torin-1-0.37
Species: Homo sapiens
Database: Enrichr library LINCS L1000 Chem Pert
Set type: genes differentially expressed after treatment with a drug or compound
Resource: https://clue.io/

Up-regulated or higher (138):
- CHMP4A (charged multivesicular body protein 4A)
- H2BC8 (H2B clustered histone 8)
- CXCL12 (C-X-C motif chemokine ligand 12)
- TSPAN31 (tetraspanin 31)
- DOCK9 (dedicator of cytokinesis 9)
- BAZ2B (bromodomain adjacent to zinc finger domain 2B)
- N4BP2L1 (NEDD4 binding protein 2 like 1)
- S100P (S100 calcium binding protein P)
- DCN (decorin)
- IRF6 (interferon regulatory factor 6)
- ID4 (inhibitor of DNA binding 4)
- CD55 (CD55 molecule (Cromer blood group))
- VNN1 (vanin 1)
- SEZ6L2 (seizure related 6 homolog like 2)
- SMAD3 (SMAD family member 3)
- CIRBP (cold inducible RNA binding protein)
- THBS2 (thrombospondin 2)
- CRYAB (crystallin alpha B)
- THBS1 (thrombospondin 1)
- NUDCD3 (NudC domain containing 3)
- SGK1 (serum/glucocorticoid regulated kinase 1)
- EGFR (epidermal growth factor receptor)
- ZNF586 (zinc finger protein 586)
- PTGS2 (prostaglandin-endoperoxide synthase 2)
- APOLD1 (apolipoprotein L domain containing 1)
- MYL9 (myosin light chain 9)
- CFD (complement factor D)
- TCTN1 (tectonic family member 1)
- BASP1 (brain abundant membrane attached signal protein 1)
- CST1 (cystatin SN)
- ATP9A (ATPase phospholipid transporting 9A)
- ZNF83 (zinc finger protein 83)
- AMIGO2 (adhesion molecule with Ig like domain 2)
- ADGRG6 (adhesion G protein-coupled receptor G6)
- TPCN1 (two pore segment channel 1)
- TNFRSF21 (TNF receptor superfamily member 21)
- CDKN1B (cyclin dependent kinase inhibitor 1B)
- SNHG32 (small nucleolar RNA host gene 32)
- ITGBL1 (integrin subunit beta like 1)
- TGFBR2 (transforming growth factor beta receptor 2)
- IGF2BP2 (insulin like growth factor 2 mRNA binding protein 2)
- GPRC5A (G protein-coupled receptor class C group 5 member A)
- OSBPL1A (oxysterol binding protein like 1A)
- DUSP4 (dual specificity phosphatase 4)
- CCNG2 (cyclin G2)
- LGALS3 (galectin 3)
- PGAP3 (post-GPI attachment to proteins phospholipase 3)
- VEGFC (vascular endothelial growth factor C)
- RPL31 (ribosomal protein L31)
- MGLL (monoglyceride lipase)
- TFPI2 (tissue factor pathway inhibitor 2)
- NUAK1 (NUAK family kinase 1)
- TM4SF1 (transmembrane 4 L six family member 1)
- DEPP1 (DEPP autophagy regulator 1)
- EMP1 (epithelial membrane protein 1)
- F2RL1 (F2R like trypsin receptor 1)
- NET1 (neuroepithelial cell transforming 1)
- ZSCAN18 (zinc finger and SCAN domain containing 18)
- PAN2 (poly(A) specific ribonuclease subunit PAN2)
- CDKN2A (cyclin dependent kinase inhibitor 2A)
- LXN (latexin)
- TXNIP (thioredoxin interacting protein)
- FN1 (fibronectin 1)
- CCP110 (centriolar coiled-coil protein 110)
- AMOTL2 (angiomotin like 2)
- DKK3 (dickkopf Wnt signaling pathway inhibitor 3)
- PDGFD (platelet derived growth factor D)
- CSGALNACT1 (chondroitin sulfate N-acetylgalactosaminyltransferase 1)
- PTGIS (prostaglandin I2 synthase)
- FZD7 (frizzled class receptor 7)
- PSCA (prostate stem cell antigen)
- MFAP5 (microfibril associated protein 5)
- AHR (aryl hydrocarbon receptor)
- SERINC3 (serine incorporator 3)
- N4BP2L2 (NEDD4 binding protein 2 like 2)
- FABP4 (fatty acid binding protein 4)
- TFF1 (trefoil factor 1)
- SLC25A6 (solute carrier family 25 member 6)
- IGFBP7 (insulin like growth factor binding protein 7)
- SERPINE1 (serpin family E member 1)
- MET (MET proto-oncogene, receptor tyrosine kinase)
- CAV2 (caveolin 2)
- ALCAM (activated leukocyte cell adhesion molecule)
- H2AC6 (H2A clustered histone 6)
- PXDC1 (PX domain containing 1)
- TSPAN1 (tetraspanin 1)
- SLC38A2 (solute carrier family 38 member 2)
- ADGRF5 (adhesion G protein-coupled receptor F5)
- HBP1 (HMG-box transcription factor 1)
- TPM2 (tropomyosin 2)
- H2BC5 (H2B clustered histone 5)
- PLAAT3 (phospholipase A and acyltransferase 3)
- ADIRF (adipogenesis regulatory factor)
- IGBP1 (immunoglobulin binding protein 1)
- IRS2 (insulin receptor substrate 2)
- MARCKS (myristoylated alanine rich protein kinase C substrate)
- PSAP (prosaposin)
- CFB (complement factor B)
- LAMA3 (laminin subunit alpha 3)
- RND3 (Rho family GTPase 3)
- TARBP1 (tRNA guanosine 2 -O-methyltransferase TARBP1)
- GPNMB (glycoprotein nmb)
- GPRC5B (G protein-coupled receptor class C group 5 member B)
- RARRES1 (retinoic acid receptor responder 1)
- CEACAM6 (CEA cell adhesion molecule 6)
- BHLHE41 (basic helix-loop-helix family member e41)
- FBN1 (fibrillin 1)
- NT5E (5'-nucleotidase ecto)
- ANXA1 (annexin A1)
- CCN2 (cellular communication network factor 2)
- MYOF (myoferlin)
- RGS5 (regulator of G protein signaling 5)
- HLA-DPA1 (major histocompatibility complex, class II, DP alpha 1)
- CPE (carboxypeptidase E)
- SULT1C2 (sulfotransferase family 1C member 2)
- PPL (periplakin)
- EFEMP2 (EGF-like fibulin extracellular matrix protein 2)
- ATP6V1D (ATPase H+ transporting V1 subunit D)
- HLA-E (major histocompatibility complex, class I, E)
- TLE4 (TLE family member 4, transcriptional corepressor)
- PTPRO (protein tyrosine phosphatase receptor type O)
- ZFPM2 (zinc finger protein, FOG family member 2)
- ERBB2 (erb-b2 receptor tyrosine kinase 2)
- CLIC5 (CLIC family member 5)
- EFEMP1 (EGF-like fibulin extracellular matrix protein 1)
- RBKS (ribokinase)
- GAB2 (GRB2 associated binding protein 2)
- KRT18 (keratin 18)
- VAT1 (vesicle amine transport 1)
- PRSS23 (serine protease 23)
- HSD17B11 (hydroxysteroid 17-beta dehydrogenase 11)
- PECAM1 (platelet and endothelial cell adhesion molecule 1)
- EFNA1 (ephrin A1)
- HMGA2 (high mobility group AT-hook 2)
- NEDD9 (neural precursor cell expressed, developmentally down-regulated 9)
- NOP53 (NOP53 ribosome biogenesis factor)
- TPP1 (tripeptidyl peptidase 1)
- LETMD1 (LETM1 domain containing 1)

Down-regulated or lower (61):
- AFP (alpha fetoprotein)
- ATAD2 (ATPase family AAA domain containing 2)
- BCHE (butyrylcholinesterase)
- BNIP3 (BCL2 interacting protein 3)
- CCL20 (C-C motif chemokine ligand 20)
- CDC25A (cell division cycle 25A)
- CDC6 (cell division cycle 6)
- CENPU (centromere protein U)
- DBF4 (DBF4-CDC7 kinase regulatory subunit)
- DBI (diazepam binding inhibitor, acyl-CoA binding protein)
- DDIT4 (DNA damage inducible transcript 4)
- DTL (denticleless E3 ubiquitin protein ligase adapter)
- EBP (EBP cholestenol delta-isomerase)
- EIF4EBP1 (eukaryotic translation initiation factor 4E binding protein 1)
- EIF5A (eukaryotic translation initiation factor 5A)
- FADS1 (fatty acid desaturase 1)
- FASN (fatty acid synthase)
- FEN1 (flap structure-specific endonuclease 1)
- GINS1 (GINS complex subunit 1)
- GINS2 (GINS complex subunit 2)
- HSPA14 (heat shock protein family A (Hsp70) member 14)
- IL13RA2 (interleukin 13 receptor subunit alpha 2)
- IL1R2 (interleukin 1 receptor type 2)
- INSIG1 (insulin induced gene 1)
- ITGAE (integrin subunit alpha E)
- LTF (lactotransferrin)
- MAPKAPK3 (MAPK activated protein kinase 3)
- MCM10 (minichromosome maintenance 10 replication initiation factor)
- MCM5 (minichromosome maintenance complex component 5)
- MCM6 (minichromosome maintenance complex component 6)
- MLLT11 (MLLT11 transcription factor 7 cofactor)
- MMP9 (matrix metallopeptidase 9)
- MYBL2 (MYB proto-oncogene like 2)
- ODC1 (ornithine decarboxylase 1)
- P4HA2 (prolyl 4-hydroxylase subunit alpha 2)
- PBK (PDZ binding kinase)
- PCLAF (PCNA clamp associated factor)
- PFKFB3 (6-phosphofructo-2-kinase/fructose-2,6-biphosphatase 3)
- PIK3R1 (phosphoinositide-3-kinase regulatory subunit 1)
- PIK3R3 (phosphoinositide-3-kinase regulatory subunit 3)
- PLOD2 (procollagen-lysine,2-oxoglutarate 5-dioxygenase 2)
- POLE2 (DNA polymerase epsilon 2, accessory subunit)
- POLE3 (DNA polymerase epsilon 3, accessory subunit)
- PRKCB (protein kinase C beta)
- PSMB3 (proteasome 20S subunit beta 3)
- RFC3 (replication factor C subunit 3)
- RPP38 (ribonuclease P/MRP subunit p38)
- RRM2 (ribonucleotide reductase regulatory subunit M2)
- SCARB1 (scavenger receptor class B member 1)
- SCD (stearoyl-CoA desaturase)
- SFN (stratifin)
- SKP2 (S-phase kinase associated protein 2)
- SUV39H1 (SUV39H1 histone lysine methyltransferase)
- TFAP2B (transcription factor AP-2 beta)
- TFDP1 (transcription factor Dp-1)
- TFRC (transferrin receptor)
- TIMELESS (timeless circadian regulator)
- TK1 (thymidine kinase 1)
- TNC (tenascin C)
- TUBG1 (tubulin gamma 1)
- UCHL1 (ubiquitin C-terminal hydrolase L1)
